CPC004 HA1E 24H-albendazole-10.0
Homo sapiens, Enrichr library LINCS L1000 Chem Pert

Set type: genes differentially expressed after treatment with a drug or compound
Resource: https://clue.io/

Up-regulated or higher (46):
- PDE4DIP (phosphodiesterase 4D interacting protein)
- PRNP (prion protein (Kanno blood group))
- IGHM (immunoglobulin heavy constant mu)
- FAM234B (family with sequence similarity 234 member B)
- H2BC4 (H2B clustered histone 4)
- IMPG1 (interphotoreceptor matrix proteoglycan 1)
- DNAJB4 (DnaJ heat shock protein family (Hsp40) member B4)
- APOE (apolipoprotein E)
- ARF6 (ARF GTPase 6)
- CA4 (carbonic anhydrase 4)
- ACTL7A (actin like 7A)
- ADAMTS7 (ADAM metallopeptidase with thrombospondin type 1 motif 7)
- DKFZP434A062 (uncharacterized LOC26102)
- ITGA2B (integrin subunit alpha 2b)
- LIMCH1 (LIM and calponin homology domains 1)
- INO80B (INO80 complex subunit B)
- ACAN (aggrecan)
- IDS (iduronate 2-sulfatase)
- BCR (BCR activator of RhoGEF and GTPase)
- OSBPL7 (oxysterol binding protein like 7)
- NR0B1 (nuclear receptor subfamily 0 group B member 1)
- ADAM12 (ADAM metallopeptidase domain 12)
- AHCYL2 (adenosylhomocysteinase like 2)
- SH3BP5 (SH3 domain binding protein 5)
- NR0B2 (nuclear receptor subfamily 0 group B member 2)
- INVS (inversin)
- TMEM63A (transmembrane protein 63A)
- ADD3 (adducin 3)
- DTNB (dystrobrevin beta)
- HDAC6 (histone deacetylase 6)
- LMO4 (LIM domain only 4)
- ATG12 (autophagy related 12)
- PRPF18 (pre-mRNA processing factor 18)
- EI24 (EI24 autophagy associated transmembrane protein)
- LINC01565 (long independently transcribed non-coding RNA 1565)
- RAD50 (RAD50 double strand break repair protein)
- ARID4B (AT-rich interaction domain 4B)
- CALU (calumenin)
- P4HA2 (prolyl 4-hydroxylase subunit alpha 2)
- CEP104 (centrosomal protein 104)
- EPHA3 (EPH receptor A3)
- BAHCC1 (BAH domain and coiled-coil containing 1)
- FAM149B1 (family with sequence similarity 149 member B1)
- HTR3A (5-hydroxytryptamine receptor 3A)
- TAF1A (TATA-box binding protein associated factor, RNA polymerase I subunit A)
- C2 (complement C2)

Down-regulated or lower (91):
- NAV2 (neuron navigator 2)
- GINS2 (GINS complex subunit 2)
- GULP1 (GULP PTB domain containing engulfment adaptor 1)
- CHRDL1 (chordin like 1)
- RPA1 (replication protein A1)
- IGFBP2 (insulin like growth factor binding protein 2)
- AGK (acylglycerol kinase)
- ACRV1 (acrosomal vesicle protein 1)
- EPRS1 (glutamyl-prolyl-tRNA synthetase 1)
- ARPP19 (cAMP regulated phosphoprotein 19)
- DUSP3 (dual specificity phosphatase 3)
- GNA11 (G protein subunit alpha 11)
- ANXA2P2 (annexin A2 pseudogene 2)
- NPR2 (natriuretic peptide receptor 2)
- GNB5 (G protein subunit beta 5)
- CASKIN2 (CASK interacting protein 2)
- DMTN (dematin actin binding protein)
- IL27RA (interleukin 27 receptor subunit alpha)
- CDC14A (cell division cycle 14A)
- CCDC59 (coiled-coil domain containing 59)
- DEFB1 (defensin beta 1)
- ASB8 (ankyrin repeat and SOCS box containing 8)
- GNG5 (G protein subunit gamma 5)
- TM9SF3 (transmembrane 9 superfamily member 3)
- FMO2 (flavin containing dimethylaniline monoxygenase 2)
- DHRS12 (dehydrogenase/reductase 12)
- GGA2 (golgi associated, gamma adaptin ear containing, ARF binding protein 2)
- STAMBP (STAM binding protein)
- IGFBP1 (insulin like growth factor binding protein 1)
- ABCG1 (ATP binding cassette subfamily G member 1)
- LSR (lipolysis stimulated lipoprotein receptor)
- CDKL3 (cyclin dependent kinase like 3)
- CDKN2D (cyclin dependent kinase inhibitor 2D)
- ALDH9A1 (aldehyde dehydrogenase 9 family member A1)
- ARMH3 (armadillo like helical domain containing 3)
- ANO10 (anoctamin 10)
- NPHP4 (nephrocystin 4)
- PDIA6 (protein disulfide isomerase family A member 6)
- CD84 (CD84 molecule)
- CTAG2 (cancer/testis antigen 2)
- B4GALT3 (beta-1,4-galactosyltransferase 3)
- EGFR (epidermal growth factor receptor)
- NOTCH1 (notch receptor 1)
- CTRL (chymotrypsin like)
- CBFA2T2 (CBFA2/RUNX1 partner transcriptional co-repressor 2)
- AKT1 (AKT serine/threonine kinase 1)
- GAPDH (glyceraldehyde-3-phosphate dehydrogenase)
- CNOT8 (CCR4-NOT transcription complex subunit 8)
- PLEKHH3 (pleckstrin homology, MyTH4 and FERM domain containing H3)
- PIK3C2B (phosphatidylinositol-4-phosphate 3-kinase catalytic subunit type 2 beta)
- ARHGAP28 (Rho GTPase activating protein 28)
- CRISP3 (cysteine rich secretory protein 3)
- CNOT3 (CCR4-NOT transcription complex subunit 3)
- TCF12 (transcription factor 12)
- BAP1 (BRCA1 associated deubiquitinase 1)
- CCL18 (C-C motif chemokine ligand 18)
- DECR1 (2,4-dienoyl-CoA reductase 1)
- C11orf71 (chromosome 11 open reading frame 71)
- COQ8A (coenzyme Q8A)
- MYL9 (myosin light chain 9)
- BEX4 (brain expressed X-linked 4)
- CEP135 (centrosomal protein 135)
- STIMATE (STIM activating enhancer)
- REX1BD (required for excision 1-B domain containing)
- CA12 (carbonic anhydrase 12)
- WASF3 (WASP family member 3)
- CCDC91 (coiled-coil domain containing 91)
- IFI44L (interferon induced protein 44 like)
- C14orf93 (chromosome 14 open reading frame 93)
- CLEC1B (C-type lectin domain family 1 member B)
- ESRRA (estrogen related receptor alpha)
- ELAVL4 (ELAV like RNA binding protein 4)
- DDX52 (DExD-box helicase 52)
- EPB41L1 (erythrocyte membrane protein band 4.1 like 1)
- ALDOA (aldolase, fructose-bisphosphate A)
- CYSLTR2 (cysteinyl leukotriene receptor 2)
- DHX9 (DExH-box helicase 9)
- DLGAP1 (DLG associated protein 1)
- FNDC4 (fibronectin type III domain containing 4)
- LRRC41 (leucine rich repeat containing 41)
- BORA (BORA aurora kinase A activator)
- LOXL1 (lysyl oxidase like 1)
- AKR1C1 (aldo-keto reductase family 1 member C1)
- HNRNPH2 (heterogeneous nuclear ribonucleoprotein H2)
- PPIA (peptidylprolyl isomerase A)
- NAXD (NAD(P)HX dehydratase)
- EP400 (E1A binding protein p400)
- GNAI3 (G protein subunit alpha i3)
- ATP6V1G1 (ATPase H+ transporting V1 subunit G1)
- DDX47 (DEAD-box helicase 47)
- MFNG (MFNG O-fucosylpeptide 3-beta-N-acetylglucosaminyltransferase)
